# alfadolone-7262

Organism: Homo sapiens
Source: Harmonizome dataset CMAP Signatures of Differentially Expressed Genes for Small Molecules
Set type: small molecule perturbation
Association: gene-small molecule associations by differential expression of gene following small molecule perturbation
Measurement: gene expression by microarray

Increased expression (99):
- NFX1 (nuclear transcription factor, X-box binding 1)
- NRXN3 (neurexin 3)
- RNF39 (ring finger protein 39)
- CACNG4 (calcium voltage-gated channel auxiliary subunit gamma 4)
- KPNB1 (karyopherin subunit beta 1)
- EIF5A2 (eukaryotic translation initiation factor 5A2)
- PBX2 (PBX homeobox 2)
- KCND3 (potassium voltage-gated channel subfamily D member 3)
- C21orf91 (chromosome 21 open reading frame 91)
- ZMIZ2 (zinc finger MIZ-type containing 2)
- EWSR1 (EWS RNA binding protein 1)
- INO80B (INO80 complex subunit B)
- DBP (D-box binding PAR bZIP transcription factor)
- RNFT1 (ring finger protein, transmembrane 1)
- ARNT2 (aryl hydrocarbon receptor nuclear translocator 2)
- MAP1B (microtubule associated protein 1B)
- MPZL2 (myelin protein zero like 2)
- RAB28 (RAB28, member RAS oncogene family)
- MTSS2 (MTSS I-BAR domain containing 2)
- SERPINB3 (serpin family B member 3)
- PIK3R1 (phosphoinositide-3-kinase regulatory subunit 1)
- PPP1R12B (protein phosphatase 1 regulatory subunit 12B)
- AP1M2 (adaptor related protein complex 1 subunit mu 2)
- KMT5A (lysine methyltransferase 5A)
- APOA1 (apolipoprotein A1)
- ZBTB7A (zinc finger and BTB domain containing 7A)
- NABP1 (nucleic acid binding protein 1)
- ZEB1 (zinc finger E-box binding homeobox 1)
- ZNF79 (zinc finger protein 79)
- CCDC181 (coiled-coil domain containing 181)
- STK16 (serine/threonine kinase 16)
- PDGFB (platelet derived growth factor subunit B)
- RPL10 (ribosomal protein L10)
- SYNGR1 (synaptogyrin 1)
- CACNB3 (calcium voltage-gated channel auxiliary subunit beta 3)
- TMEM242 (transmembrane protein 242)
- TLK1 (tousled like kinase 1)
- RUNX1-IT1 (RUNX1 intronic transcript 1)
- CCDC85C (coiled-coil domain containing 85C)
- NFKB2 (nuclear factor kappa B subunit 2)
- SH3BP2 (SH3 domain binding protein 2)
- NOP16 (NOP16 nucleolar protein)
- HOXA2 (homeobox A2)
- PRKACG (protein kinase cAMP-activated catalytic subunit gamma)
- INPP5B (inositol polyphosphate-5-phosphatase B)
- PBX1 (PBX homeobox 1)
- MACF1 (microtubule actin crosslinking factor 1)
- BCL11B (BCL11 transcription factor B)
- HOMER2 (homer scaffold protein 2)
- BRD4 (bromodomain containing 4)
- PDGFRA (platelet derived growth factor receptor alpha)
- CIDEB (cell death inducing DFFA like effector b)
- TUBB2B (tubulin beta 2B class IIb)
- SEMA3B (semaphorin 3B)
- ADCY6 (adenylate cyclase 6)
- ZC3H12A (zinc finger CCCH-type containing 12A)
- HDAC7 (histone deacetylase 7)
- SLC25A23 (solute carrier family 25 member 23)
- LY96 (lymphocyte antigen 96)
- DHRS9 (dehydrogenase/reductase 9)
- KYNU (kynureninase)
- PCM1 (pericentriolar material 1)
- PAX2 (paired box 2)
- S100A3 (S100 calcium binding protein A3)
- CYLD (CYLD lysine 63 deubiquitinase)
- MRPL44 (mitochondrial ribosomal protein L44)
- PARP3 (poly(ADP-ribose) polymerase family member 3)
- SLC46A3 (solute carrier family 46 member 3)
- LOC647070
- FBN2 (fibrillin 2)
- TPMT (thiopurine S-methyltransferase)
- LHX2 (LIM homeobox 2)
- STAG3L4 (STAG3 cohesin complex component like 4 (pseudogene))
- MIA2 (MIA SH3 domain ER export factor 2)
- KRT34 (keratin 34)
- SLC14A1 (solute carrier family 14 member 1 (Kidd blood group))
- GPC3 (glypican 3)
- WWC1 (WW and C2 domain containing 1)
- IRF2BP1 (interferon regulatory factor 2 binding protein 1)
- AHI1 (Abelson helper integration site 1)
- NF1 (neurofibromin 1)
- MT1E (metallothionein 1E)
- PKNOX1 (PBX/knotted 1 homeobox 1)
- PDE4D (phosphodiesterase 4D)
- SCG2 (secretogranin II)
- GABPA (GA binding protein transcription factor subunit alpha)
- CXCL3 (C-X-C motif chemokine ligand 3)
- GRM1 (glutamate metabotropic receptor 1)
- CCPG1 (cell cycle progression 1)
- ARHGEF12 (Rho guanine nucleotide exchange factor 12)
- CPAP (centrosome assembly and centriole elongation protein)
- GPR37 (G protein-coupled receptor 37)
- ZNF253 (zinc finger protein 253)
- TM4SF1 (transmembrane 4 L six family member 1)
- STAM2 (signal transducing adaptor molecule 2)
- ARHGDIA (Rho GDP dissociation inhibitor alpha)
- ZNF165 (zinc finger protein 165)
- SLC24A1 (solute carrier family 24 member 1)
- MAP2K5 (mitogen-activated protein kinase kinase 5)

Decreased expression (99):
ABHD8, ABTB2, ACSF2, ACTMAP, ANKFY1, ANKRD13C-DT, APH1B, ASB7, AXIN1, BAK1, BCAS3, BIRC3, C5, CCNO, CDC37L1, CENPQ, CEP72, CHCHD7, CLSPN, CYP20A1, CYP27A1, DAPP1, DCTN4, DNAJC3, EFNA4,
ENTPD6, ERCC6, ERN2, F8, FAM53B, FBXO2, FBXO46, FER, FGD6, GLTP, GPRASP3, GSDMD, GSTT1, GTF3C5, HSD17B2, JUNB, KYAT1, LMBR1L, LPAR3, LRIG2, MCRS1, MTG1, MTRF1, MVP, NALF1,
NECAP2, NPM3, NR1H3, ODF2, OTUB2, PALMD, PBLD, PIM1, PNRC1, PTGER2, PUS1, RAD54L2, RBM38, RHBDF1, RNF126P1, RPS6KA4, SERPINI1, SIRT2, SLC12A8, SLC25A28, SNIP1, SOBP, SPOUT1, SRGAP2, SYNC,
TAGLN3, TCTN2, TIMP2, TM7SF2, TMEM132A, TMEM186, TMEM62, TNKS2, TOR4A, TRIM66, TRPM2, TSKU, UEVLD, ULK1, VCPIP1, XPC, XPNPEP3, ZDHHC11, ZNF212, ZNF227, ZNF230, ZNF273, ZNF813, ZXDC
